Organism: Homo sapiens
Source: Enrichr library LINCS L1000 Chem Pert
Set type: genes differentially expressed after treatment with a drug or compound
Resource: https://clue.io/

Up-regulated or higher (99):
AASS, ADH5, AKR1C2, AKT3, AP1S1, APOE, APOOL, ARHGAP28, ASAP2, ASRGL1, ATF1, ATP6V1D, BATF, BTF3P11, C2CD5, C5, CA12, CA14, CACNA1D, CACYBP, CAPN7, CASP10, CBFA2T2, CBLL1, CCDC144A,
CCL17, CCL25, CCND1, CCR9, CD47, CDHR1, CEBPD, CENPS, CEP72, CHRDL1, CIZ1, CLCN7, CLEC4A, CLN5, CLN8, CNMD, COL1A1, COL4A3, COL8A2, CPA4, CRTC3, CRY2, CTF1, CTRB2, CXCL11,
DLGAP1, DLGAP4, DNAH9, DNAJC9, DNMT3L, DPT, DSG2, DUSP22, ELAVL1, EP400, ERLIN1, ESR1, FUT1, GCLC, GMNN, GNL3L, GPD2, GRID2, GTSE1, GYS1, HLF, HLTF, HNRNPH3, HSPA1L, IDH2,
IFNGR1, IGF1R, IL22RA1, JPT2, JUN, L1CAM, MAIP1, MNAT1, MVB12B, NAXD, NOLC1, NOTCH1, NVL, QKI, RAD50, RRAGA, RTN3, SLC25A46, SNCA, TAF1A, TALDO1, TANC2, TRAPPC3, UBE2C

Down-regulated or lower (19):
- AKAP6 (A-kinase anchoring protein 6)
- ARSD (arylsulfatase D)
- ATP5MJ (ATP synthase membrane subunit j)
- BCL7A (BAF chromatin remodeling complex subunit BCL7A)
- CACNA1I (calcium voltage-gated channel subunit alpha1 I)
- CCND3 (cyclin D3)
- CPOX (coproporphyrinogen oxidase)
- EED (embryonic ectoderm development)
- FAM234B (family with sequence similarity 234 member B)
- IL1R1 (interleukin 1 receptor type 1)
- ISL1 (ISL LIM homeobox 1)
- ITGA6 (integrin subunit alpha 6)
- ITGB4 (integrin subunit beta 4)
- NPM1 (nucleophosmin 1)
- NPR2 (natriuretic peptide receptor 2)
- PAFAH1B3 (platelet activating factor acetylhydrolase 1b catalytic subunit 3)
- PNLIPRP2 (pancreatic lipase related protein 2 (gene/pseudogene))
- PPP6R1 (protein phosphatase 6 regulatory subunit 1)
- ST3GAL6 (ST3 beta-galactoside alpha-2,3-sialyltransferase 6)

Gene list: CPC006 PC3 24H-niguldipine hydrochloride-10.0
